A549 SIRTINOL 100NM 24H
Homo sapiens, Enrichr library Sciplex Drug Perturbation Signatures 2025

Set type: genes differentially expressed after treatment with a drug or compound
Resource: https://jaspar.elixir.no/

Up-regulated or higher (498):
HACD3, BBX, GOLGA3, RPS5, SET, CNIH1, TRAP1, KNTC1, CENPP, ARMH3, HSP90B1, DENR, ANLN, CHORDC1, CELF1, TAPT1, FILIP1, LSAMP, EVL, CD81, TMCC1, AHCTF1, FERMT2, RPL31, TMED9,
FAM193A, NGLY1, RAB33B, ZFAND3, SUMF2, BAG4, NR6A1, FKBP3, SPIDR, HECTD1, ALDH3A1, TIAL1, PPP2R5E, MUSK, NHS, CST3, PRRC2C, CCDC6, B3GALNT2, CRIM1, RNF19A, UGGT2, GABRB3, COMT, SLC22A23,
ANXA1, RPL38, PCLAF, RNF24, IQGAP1, LAMA5, CEMIP, ALMS1, DNAJC22, COX6C, MARCHF6, EXT1, ABCC1, RPL37A, LCLAT1, CTSS, MITF, CD151, TMBIM6, DNMT1, FAM13B, HNRNPR, DPP9, ZFHX3, CNOT1,
YME1L1, LTAP1, PPCDC, RBL1, ADAM17, CD109, BLVRB, MYADM, IGF1R, SNX2, PPM1G, PSMC6, NFX1, TUBB, ATP5F1B, HSP90AA1, GNPDA1, KIF20B, RANBP2, ACTR2, UBE2E2, GTPBP4, KHDRBS1, MCM7, SNTB1,
SERINC1, RPS6, KIRREL1, NUP153, GLG1, GPHRA, TNFRSF1A, MEF2A, CDC27, DSG2, AMBRA1, FBXO21, GALNT14, PRICKLE2, CCDC47, UXT, RPLP2, RAB11FIP2, NAP1L4, RBM15, CPT1A, PDE10A, CLPTM1, AKAP13, ZNF518A,
STRN3, LARP4, PIBF1, NOB1, PCM1, CANX, RPL8, MAP4K5, PRSS3, PUM1, CLDN2, SUCLG2, HELLS, AKR1B10, PPIB, KDELR2, VCP, SDHB, PTBP1, ITGAV, SENP6, S100A10, CHD8, RBM41, COX6A1,
DIAPH1, WWOX, ASXL2, SBNO1, HCFC1, HSPD1, PNPT1, DNAJC7, MUC5AC, WIPF2, POLR3H, ENO1, ANKRD16, SKAP2, PDZD8, FTL, GOLIM4, DST, ARID3B, HNRNPC, SAE1, NACA, SCD, PDSS1, SIPA1L1,
DNAJC9, SLC7A7, PLEC, GPRC5A, ACLY, PRAG1, RPS8, ZC3H7B, NRIP1, PRC1, ATG5, ADAM9, GPR39, STT3B, HECW1, DCBLD2, CD46, KDM3B, CTPS2, IQGAP2, VDAC2, GSE1, UBE4B, TSR1, RPS12,
GAPDH, BTBD7, PHGDH, EPHX1, UBE3C, VKORC1L1, COL5A2, SLC7A5, ENSA, PRKCA, EEPD1, ACACA, ZNF281, HNRNPA2B1, CEP104, PBX3, RPL4, COX8A, ASH1L, ETV6, PRIM2, MYO10, NCAPD2, ID1, RAB6A,
ANKRD11, ATP11A, WAC, GPC1, NF1, HNF1A, UBE2I, TLN1, KRT18, FAU, GOLGA4, ALDH3A2, RPL35A, ELOF1, ALDH1A1, CEP128, MECP2, BAZ2A, P4HA1, TNS2, PLCH1, AP2M1, UBL4A, RPLP0, CCT7,
ATAD5, NUCKS1, CACNA2D1, SND1, FDPS, CTSD, GNB1, NUP160, TALDO1, NHSL1, MKI67, CHCHD6, PFKFB3, CORO1B, EMP2, CCT3, CDK12, PYGB, VPS72, SPTBN1, EIF3B, FOXRED2, STAT1, UGDH, FOXK1,
CENPE, PLOD1, PRKCI, CAMK2D, EIF4G1, CARMIL1, RPS7, ARMC9, PYGO1, PSMA1, AGR2, ACTG1, POTEF, PDCD4, ROBO1, CPAP, RRBP1, RPS2, UNC5D, RAB10, XPO1, TP53, JPT1, EIF3A, RNF43,
SHLD2, OSMR, SLC67A1, NEDD4L, TAF2, BRCA1, MRPL41, MTCL2, DNMBP, MYO19, SNX5, PDE7B, NDUFS6, NOP58, RPLP1, SCARB1, ALDH18A1, GNB5, CERT1, AHNAK2, TBC1D4, MTDH, FTH1, TTL, MDH1,
HEATR5B, RDX, BASP1, KMT2A, USP48, RC3H1, NVL, PARD6B, STK35, RAPGEF5, SMARCC2, SACS, MCM10, TTI1, RPS29, FADS2, CKAP4, DUSP16, DCDC2, THOC2, TRERF1, ACER3, PRKAG1, URI1, NUP205,
DYNC1LI2, CAPZB, ALPK2, ATXN2, MAN2A1, LRRC8A, SMCHD1, PRKAR2A, PSMA2, SLC41A2, TOP2A, CENPK, PBX1, MAD1L1, GLO1, CPLX2, NUB1, KTN1, ATXN7L1, CENPF, HSPB1, PTMS, PALS2, ATAD2, NRCAM,
SFT2D2, USO1, BFAR, RPS16, NT5DC1, RPS6KB1, OGDH, BLCAP, LRP10, RPL15, LSM3, FANCI, SMIM44, TYK2, TKT, MRFAP1, PRKDC, NDUFS4, NARS1, GCLC, POLA1, ERP44, PDXK, NPLOC4, SPINT2,
RSRC1, NEIL3, P3H1, PEX6, SKA2, GPS2, LRIF1, SLIT3, AIFM2, ARPC2, ACTN4, UBB, SLC16A1, PSMA7, ATRX, RPS9, MICU2, SRSF11, DNA2, EIF4G2, AEBP2, COPB1, S100A6, ESRRA, SMG6,
SLC38A1, PPP2R2A, BSG, BICC1, HNRNPU, GPX2, TUBA1C, TMCO1, TTC21B, P4HB, POLE, JAZF1, MAVS, PDLIM5, PHACTR4, TXN2, WNK1, NTRK3, SLC25A13, PBK, KPNB1, ATG7, SSR1, PTMA, LIN28B,
EYA4, PSMA5, DCAF10, NACC2, CSTPP1, GSR, CLSTN1, RPS18, NOTCH3, PCSK7, BMP6, PDGFD, SFTPA2, TACC2, LMNA, BCAP29, NXPE3, RAD21, IGF2BP3, PIR, RHOBTB1, KRT19, DOCK7, NAP1L1, CCDC186,
UBA2, CAPNS1, AP2S1, TFAP2A, GMDS, ANXA2, TNPO3, MAP3K20, NAA38, KRT8, MAML2, AKR1C2, CENPB, MIS18BP1, IPO9, TUBGCP3, MED12, CYCS, COMMD1, MAP4, SSR2, GALNT15, CKAP5

Down-regulated or lower (500):
PDE4D, TM4SF20, IMMP2L, ZMYM2, SKIL, COP1, ARHGAP26, ICE1, RPS4X, FOSB, SLC22A3, SRFBP1, B9D1, RLF, LANCL1, PANK2, LPP, RNF34, DOCK5, SPG11, CUX1, NCOR2, BMERB1, ASCC1, NCOA7,
TRA2A, ARFGEF1, MGA, AKR1C1, FGG, KRT7, ACBD6, SEPTIN9, RBM39, ZMYM4, ZNF644, FNDC3B, ETNK1, TMC5, NR3C1, SECISBP2, ST6GAL2, RNASE12, PTGR1, PRPF40B, TGOLN2, RALGPS2, RAPH1, COL27A1, LIPH,
SNX9, USP36, MBTD1, CAPZA1, APTX, RBM23, HDAC8, RABGAP1L, EXOC2, TGFBR2, UBE3D, NCOA3, MUC5B, USP53, MYO18A, COBL, NUFIP2, SLK, SKIC3, CNNM1, ATXN1, NCOR1, CNTN1, NRG1, TANC1,
DLGAP3, UBE2M, PIAS1, NCOA1, MYO1D, ARHGDIA, CPNE8, REEP3, LRRC28, EFNA5, RABGAP1, CMIP, ZC3H4, FN1, RHPN2, GRAMD1A, SCN8A, ESYT2, ARL6IP6, ANKRD44, CTNNB1, PCYOX1, SUMF1, PNISR, AP2B1,
MLPH, ATP5F1E, MPZL1, SMG5, GPCPD1, ZFR, ASAP1, RBM6, RERE, SPECC1, SMAD5, MSI2, TP63, SUPT6H, COG7, GRAMD1B, BRD4, SOS2, RAB1A, TBL1X, RTTN, TLE1, OPHN1, TMEM65, LSM14A,
GLS2, METTL8, PRPF3, CDKAL1, TTC28, ABCC2, WDR59, DNAAF9, NTN4, HIP1, USP34, TPM1, FAM222B, RPL23, KANK1, SSR3, SEMA3C, UBR5, PERP, CPNE4, DOCK4, MACROD2, STAT3, SETBP1, EHBP1,
STAU1, CCDC91, TGIF1, TADA3, PSPC1, EREG, PAPSS2, LLGL2, TBC1D8, RPL32, ATM, TFPI, RALGAPA2, NT5C2, VPS54, HSD17B14, TNKS, PLEKHG2, PCNX2, DNPEP, UTRN, PTPRK, SLC38A7, TAOK3, PALLD,
AHI1, SRSF4, SYBU, JARID2, METTL15, RBM20, KIF13B, NINL, ANAPC5, FLNB, SYNE2, CDC42BPA, CRK, CNTNAP3, ST3GAL6, PDE3A, SERPINE1, ABCD3, CRACD, PPP3CA, TNRC18, SCAF8, SHANK2, OSBPL10, RIOK3,
MACF1, CYFIP2, DIS3L2, DGKD, RPS11, NDFIP1, PLEKHH2, AGPAT3, WRN, HEATR5A, THSD7A, IGSF11, MTUS1, UNK, SPAG9, GOLM2, SYAP1, RAB22A, ARHGAP5, FAF2, KMT5B, FRMD3, ANKRD30A, FER, NOSTRIN,
ITM2C, ATXN3, ANKRD27, PCDHB16, UBE2K, PCLO, METTL16, LPGAT1, RASEF, MORF4L1, PPP4R2, THRB, RASAL2, ATP1B3, SAMD1, ACYP2, EML4, DICER1, KIF3B, FGD4, CHD9, GPC6, PPIP5K2, ABCC4, AKAP12,
AGPAT5, TANK, LARGE1, EPS15, CSGALNACT1, DENND4A, CYB5B, PLD5, HP1BP3, AP3B1, STRA6, SCN9A, FGD6, USP25, RAP1GAP2, ATOSA, TNFRSF10B, TSC22D1, PLEKHA5, E2F3, GRIPAP1, VSIG10, CCNY, ERRFI1, TFDP2,
ARL15, EFTUD2, DUSP4, SEMA3A, THSD4, PARVB, SEC13, AKT3, FAM107B, RIN2, COL4A3, CTDSPL2, TNRC6B, FCGBP, APP, WDFY2, MARK3, EPB41L1, UBE2H, PPHLN1, SLC23A1, SLC16A3, RNF216, TTC6, LGR4,
RAPGEF1, RPL13A, CD63, UBXN2A, BIRC6, RILPL1, RNF13, CCDC88A, USP22, LARP1, JMJD1C, KIFC3, PBRM1, IGFBP4, EFL1, LIMCH1, MAML3, SESTD1, PGP, KDM6A, KIF3A, TLK1, TICRR, CNKSR3, CEBPZOS,
CFDP1, TTC7A, CLIP1, ADNP, EGFR, COL4A5, FOXN2, PDE4B, CPLANE1, ANKIB1, PSD3, USP47, BAIAP2L1, BANP, ZSWIM5, ZBTB20, TRIM5, ARHGEF12, CLIP4, LRMDA, AK3, WWC2, CPEB4, ZNF532, SCAF1,
STOX2, CTBP2, ASAP2, AOPEP, ANTXR1, ABR, CNTNAP3B, DNM2, PPP4R3A, TUT4, THADA, RBPMS, ANGPT1, CERS6, ABCC3, ITSN1, PCDH9, SREBF2, KCMF1, NPAS2, RAPGEF2, MRTFA, ZFYVE16, MYSM1, CLIP2,
UNC13B, FBXO11, GSK3B, CYSTM1, DEAF1, ARID2, RAD23B, PARD3, PLCB1, ASPH, DIP2B, RAI1, ZNF609, TMEM87A, RGS20, STK38, CFLAR, DTNB, HOMER2, ANK3, ERMP1, MOSMO, RBFOX3, RNF145, FGA,
CAAP1, PAK4, RPS23, PILRB, KHDC4, IL6ST, ARHGEF28, SPPL2A, RAB27B, IRS2, LPIN2, TLK2, UBASH3B, NBAS, SBF2, MEGF8, WWC1, SNRPA, RPS19, BABAM2, PIK3CB, GNAQ, GTF2I, BMPR2, SMAD2,
ZMYM5, SMC6, FHIT, USP3, TMEM131, KRT81, TFG, SIPA1L3, FGB, MYO1E, TBC1D22A, EZR, ST3GAL5, ETHE1, RNASE3, TMC7, CBX4, FBXL20, AVL9, PLOD2, TAOK1, MKLN1, AP2A2, RUNX1, SYT1,
INPP4B, VCL, SYNRG, UBE2R2, DOCK9, VPS13A, BLMH, MGLL, RHOBTB3, BMPR1B, ZKSCAN1, RHOF, CORIN, FAM161A, NDUFAF6, CHKA, IDH1, RUFY2, FBXL17, ZFAND6, ITFG2, ARHGAP21, IGF2BP2, TMTC2, ABTB3,
LRRFIP2, B4GALT5, PCNP, INTS10, SCCPDH, RAD17, ICE2, MGST1, KLHL23, EIF5AL1, CAMK2N1, PTPN12, RBM47, GOLGB1, PATJ, GNE, KYNU, BCAS3, BAZ2B, MDM2, FOCAD, SERF2, CYRIB, RAB3GAP1, ATP6V1A
